HIF1A (DataSet_01_228)
Homo sapiens, KnockTF

Method: differential expression after knockdown or knockout of a transcription factor or cofactor; direction is not given

Most changed genes, in the source's order (500):
HIF1A, NQO1, BNIP3, SLC2A1, ZNF91, P4HA1, ALDOC, MS4A6E, SEC23A, PLOD2, PDK1, RFLNB, DUSP7, PLXDC2, EGLN1, PGM1, MPI, CD74, SFXN1, DENND5A, ANKRD37, TES, COX15, CORO1A, MMP7,
PFKP, AK4, NARF, ZNF292, B3GNT5, MPDU1, TMCO1, SIRPB2, TLCD3A, NCF2, CLDN12, GYS1, GPR146, PPME1, MIF, CDA, DDT, LRPAP1, GLS, COPE, LDHA, H1-4, LGALS8, COTL1, CD81,
SMPD1, ERO1A, LSP1, CD180, ALOX15B, CCL28, ENO2, WBP2, ARPC1A, ZNF385A, TNFAIP1, POFUT4, N4BP1, GALNT12, LIMD1, PGAM1, ALKBH5, DDTL, VLDLR, NEDD4L, LAIR1, TRIM14, H1-0, OLR1, NDRG2,
ATF5, TENT5A, NUP210, SULF2, HLA-DPA1, HLA-DRB5, LARP4B, GBP1, HAMP, CD14, FSCN1, RAP1B, PDK3, PITPNB, TREM2, HSPB1, TMED10, CITED2, ZNF160, TFPI, FHL1, YEATS2, DCXR, LY6G5B, ST14,
TMEM140, ARRB2, SPARC, HLA-DQB1, SLC2A5, SFXN3, TADA3, TCAF2, TNFSF13B, SLC5A3, PCBD1, OAS3, SIGLEC9, ANPEP, CHMP1B, LRRC25, NDUFA2, EVL, FADS2, TNS1, ELF4, LILRA1, KCTD7, RNF187, EP300,
CTDSP1, PGAP6, NADSYN1, ALOX5, GPI, AKR1B1, CD276, ZFP36, TMED10P1, PCTP, ZDHHC18, ZFPL1, SIGLEC7, ZFYVE16, ICAM3, CCR1, PPARA, DIPK1A, DARS1, C1QB, ADPRS, TRIM8, FAM153A, RXRA, NDRG3,
EIF4EBP2, PPP1CA, TCP11L2, PLXNB2, NFAM1, GLYR1, SEC24D, ARL6IP1, CDK2AP1, MT1H, VEGFA, MTMR4, SCARNA7, CREB3L2, HPCAL1, AVPI1, AKT2, CDK5, CYB5R3, NCSTN, B3GAT3, STX5, IDH3G, NUPR1, CDK16,
GIPC3, RASSF3, QSOX1, SYT11, FKBP1A, ARPC4, NAGLU, BTG1, NAPG, GPX3, SLC39A1, TCN2, FANCE, SEC11C, UGCG, SLC9A9, RUNX3, RBCK1, EPAS1, LY6E, TUBA4A, DDIT4, KCNAB2, CIZ1, TREML1,
TSPO, RNPEPL1, RFX7, DAP, FAM120AOS, ERGIC1, EIF4EBP1, CNDP2, USF2, RNF185, NR4A3, CTDNEP1, KDM4B, SELENON, CTSZ, ZMPSTE24, CNPY3, TMEM130, VEGFB, FKBP8, ERG28, NR1H2, BIRC3, RBP4, BNIP3L,
BTBD2, SREBF2, TMEM45A, CEBPB, TNFAIP6, PGK1, VGLL4, MAN2B2, CD300A, LTBR, SPOCD1, E2F4, CORO1B, LGALS1, ADA, TLE3, DMAC2, HMOX1, UCP2, PYGL, AMDHD2, SLC28A3, SCARB1, CEBPD, BST2,
BACC1, HCK, DDX41, RPL9, KLF7, TBC1D22A, TGFBR2, TPCN1, TCIRG1, TAF13, APH1A, MYO9B, TIMP3, LCP2, DPP9, NDUFS3, PLTP, TLE5, MPEG1, MAFB, MRS2, ERAP2, TM9SF3, PIK3AP1, BCKDK,
DBP, RBM4B, MCOLN1, KLF11, SYK, MIR21, CD164, STK10, UCHL1, GLB1, BMP2K, ALDH3B1, PGM2L1, ITGA3, LRP10, CDK2AP2, PPP6R1, TGFB1, C11orf24, GSTP1, MCM5, STXBP3, SSBP2, EDA2R, LILRA2,
TFAM, LMAN2, SLC26A11, FAIM2, HLA-DQA1, DHX16, GNA15, PHC1, APBB1IP, TMEM41A, CTDSP2, SEPTIN3, SPI1, SNAI3, NACC2, ANXA11, ZNF710, CHCHD10, DPF2, PTGER2, TMEM160, MRPL23, NUTF2, RAB5C, PGP,
ZNF253, CCDC92, NFYA, MRPL17, ZNF141, SLC25A1, CLN6, MAPRE3, OR7E37P, MMP12, SAP30, MMS19, OAS1, P4HB, SNORA16A, PRKCB, ANAPC5, CTTN, PPARD, HPS1, AREG, KBTBD8, SLC20A1, TRADD, AFF1,
PTBP1, HMGN2, FAM89B, DELE1, MYL9, SNRNP25, SLC16A13, CHCHD3, LILRA3, SMAP1, GGA2, MGAT4B, TESK1, LILRB3, KIAA1191, CYBC1, MME, KIAA2013, CAMK2G, PILRA, ARF6, THADA, ACOT11, ERAL1, RCSD1,
KCTD12, SGPL1, PPP2R1A, SMS, RPL13AP5, ZYX, GIT1, HMGA1, LY86, MYG1, BASP1, KLF3, GRAMD1A, CCL2, MYO1F, VPS26A, UBE2D4, SHARPIN, TAF9B, CYTIP, ENO1, ADORA2B, PNPLA2, SPON2, PATL1,
MAML2, FCRLB, ATP6V1A, CLNS1A, AP3D1, FIBP, BBX, PIP4P1, G6PC3, NAGS, SAMTOR, SLC35E1, TRAPPC1, MIF4GD, ELOF1, DHCR7, ZNF675, RPL23A, WSB1, PIK3IP1, HIGD2A, ATP5F1D, PLOD3, PVALB, PRR13,
TXN2, RPL36, EDEM3, BSCL2, CERK, TYMS, CDH23, LDLR, NAGA, SLC16A10, KDELR1, LONP1, PHF19, LHFPL6, FLT1, DNTTIP1, HDAC3, NFIC, CTSS, PTEN, MEGF9, DLD, PSMB4, UBE2Z, TXNRD1,
RLF, GAA, CTDSPL2, SRSF7, ARPC1B, ELOB, IFI6, IKZF1, BAG3, MON1B, NEDD8, PMFBP1, LPCAT3, NCOR2, SAMD4B, RHOG, MIR520B, ARHGDIA, DNPEP, MYO6, NXF1, BRI3, FLNA, SMYD2, SNORA70,
YKT6, LRP12, CAMK1D, EEFSEC, GBA2, CD79A, LYZ, GPR88, FAM120A2P, H2BC12, JMJD8, BTRC, LIPA, ETV6, ELK1, GPNMB, MRPL36, INPP5D, VAPB, KHSRP, AIF1, BOLA2, PRKCSH, RETREG1, MLX
